Organism: Mus musculus
Source: Enrichr library SysMyo Muscle Gene Sets
Set type: genes differentially expressed in disease samples or models against controls
Resource: http://sys-myo.rhcloud.com/

Up-regulated or higher (155):
Tcf19, Ifi30, Agfg2, Mt2, Ankrd9, Chac1, Ripk3, Nuf2, Lsm12, Foxo3, Pde7a, Rbm38, Tgm2, Thbs2, Mustn1, Aurka, Frmd4b, Herpud1, Map3k6, C1qtnf1, Zfp36, Lrrc17, Sema6b, Klf9, Slc1a5,
Ank, Pnp, Xdh, Sct, Ppip5k2, P2ry14, Serinc3, Mt1, Raph1, Zcchc24, Clec1a, Idh1, Fam107a, Dhrs7c, 2810025M15Rik, Mn1, Tent5a, Slc10a6, Sulf1, Gpm6b, Msrb1, Ccdc85b, Tinagl1, Fbxo9, Smarcd2,
Ntn1, Ankrd63, Mcf2l, Gja4, Man2a1, Zfp655, Mgp, Aspn, Klf15, Pik3r1, Rhobtb1, Prim1, Pik3ip1, Usp54, Plekhf1, Adh1, Tns2, Hdac4, Sult1a1, Nmb, AI837181, Fkbp5, Ucp2, Snw1, Dgat2,
Wipf3, Ca4, Ackr4, Flt1, Klf13, Gadd45g, Thrsp, Trpm7, Stc2, Lyve1, Mxd4, Spata2l, Ift74, Id1, Tef, Ramp2, Pdk3, Fam117b, Cadm4, Gclm, Klhdc3, Cyb5r3, Gpihbp1, Hddc2, Acot11,
Papss2, Col1a2, Maco1, Gpcpd1, Cfap36, Ccdc85a, Filip1, Layn, Slc25a33, Timp4, Timp3, Aoc3, Hecw2, Arrdc2, Atp10d, Tacc3, Ehd1, Adora1, Ramp3, RP23-370A2.7, Ccna2, Rgcc, Ptgis, Angptl7, Tbc1d10a,
Mis18a, Mrnip, Phactr4, Gata2, Cyb561, Nherf2, Castor1, Reck, Adgrf5, Plin4, Get3, Dusp18, Pim3, Pmp22, Mtmr14, Net1, Zbtb16, Tlr13, Fmo1, Slc43a3, Sesn1, Sox17, Gpt2, Rab3d, Esam,
Por, Rora, Shld1, Trpv4, Tfeb

Gene list: MGS1289 Murine heart deletion Df 11 17 on chrom 11 v WT GSE14802
Study: GSE14802
